ASPH
Homo sapiens, Harmonizome dataset CM4AI KOLF21J CRISPRi Gene Perturbation Atlas

aspartate beta-hydroxylase. This gene is thought to play an important role in calcium homeostasis. The gene is expressed from two promoters and undergoes extensive alternative splicing. The encoded set of proteins share varying amounts of overlap near their N-termini but have substantial variations in their C-terminal domains resulting in distinct functional properties. The longest isoforms (a and f) include a C-terminal Aspartyl/Asparaginyl beta-hydroxylase domain that hydroxylates aspartic acid or asparagine residues in the epidermal growth factor (EGF)-like domains of some proteins, including protein C, coagulation factors VII, IX, and X, and the complement factors C1R and C1S. Other isoforms differ primarily in the C-terminal sequence and lack the hydroxylase domain, and some have been localized to the endoplasmic and sarcoplasmic reticulum. Some of these isoforms are found in complexes with calsequestrin, triadin, and the ryanodine receptor, and have been shown to regulate calcium release from the sarcoplasmic reticulum. Some isoforms have been implicated in metastasis. [provided by RefSeq, Sep 2009] (NCBI Entrez Gene Database, 444)

Set type: gene perturbation
Association: gene-gene perturbation associations by differential expression of gene A following perturbation of gene B
Measurement: gene expression by RNA-seq

Increased expression (249):
LIPJ, NANOS3, PKP1, OR2B6, HORMAD1, KRT27, TM4SF20, AZGP1, OR10A6, ELSPBP1, GJB5, PPBP, ANKRD22, ATP13A5, RS1, MEP1A, P2RY8, CST11, CHADL, CD19, CD14, CELF6, CD1C, PAX9, PAX7,
GALR3, ASGR2, LYPLA1, ACRBP, RNASE9, PFKFB1, ANXA2R, RBP4, R3HDML, CD33, PTGS1, IL2RG, SLC22A13, ADAMTSL5, OR1L6, HEPACAM2, NEUROG2, NUDT18, TMEM176A, SPINK14, AGFG1, SLC37A2, C5orf46, SPMIP10, ANGPTL8,
PHF24, IRAG2, GIPC3, TRAPPC3L, CYP21A2, MYH6, VN1R2, APOBEC3A, ANO3, CCN3, CCN5, FAM237A, CPNE8-AS1, C17orf113, LOC124903372, RHEX, CFAP276, TMEM225B, CFAP97D1, CIROP, CBLIF, TMPRSS3, TTR, TLR7, SCRT1,
TMEM236, UROC1, UGT2A3, NXPE2, VIT, TLE6, IFIT2, OR1F1, GDF10, CCR8, XKR3, DYNLRB2, GATA3, GATA2, GATA4, CSAG2, UGT2A1, DYNAP, ABCB11, ATP2B3, PCDHA2, TF, TECRL, ADGRF5, SPEF1,
PTPN22, SPHKAP, NPAS4, MAGEB17, PSG3, FGF10, CD28, CYP1A1, APOL3, INHA, MC5R, NTSR2, PRSS55, C18orf63, CSF2RB, ABCG8, TP53AIP1, ZNF366, FCRLB, LY96, ARR3, CSTA, AGAP2, PLA2G12B, TBPL2,
AQP7, ADAM2, NIPAL4, ENTPD8, POU4F1, ZPLD1, CYP24A1, OR51I2, KLHDC1, DRD1, LOC124906892, FOXN1, CHRDL2, KLK11, SLC36A2, GSDMA, TMPRSS13, POU4F3, DNAJB8, TBXA2R, LAMP5, ASAH2, CPA2, PIK3C2G, ABCD2,
BIN2, MAB21L2, ADAP1, GABRR3, TGM3, SAMD5, COL9A2, TREH, DUSP8, GLB1L, ULK2, ATG101, DYRK1B, HGD, ZNF512, INF2, RAB10, TBC1D22B, UNC5C, HBG2, ZC2HC1A, LSG1, FBXO42, ZNF100, BMAL2,
PPM1A, MTO1, ZNF621, SPIN4, PDE5A, YY1, OR2A14, SPATS1, TRNT1, MND1, DIAPH1, PDIA4, LSM12, MPP4, PCDH12, CSF1R, EMC6, IL17C, SLC8A2, SMIM17, FBXW11, THBS2, SHKBP1, MAN1A2, IKBKE,
MRPS24, TGFB2, OPHN1, PPP6C, ORC3, ACOXL, SCGB2B2, ZFP30, UBLCP1, NRDC, BCLAF3, TM4SF18, PYGO1, WNT5B, BMP8B, RBM44, CNGB3, PRODH, OVOL1, ADGRG3, CHRNG, KRTAP13-4, PDCD1LG2, SP140, SLC17A6,
MTRES1, RAP2A, LIMCH1, RAVER1, ITFG2, CDC123, NUP205, SHMT2, CHD1, KLF15, USP42, AMIGO2, RWDD2B, RTEL1, CACNG8, ZNF696, MAL2, BKGD, ZNF41, ZC3H8, AGBL1, KIFBP, TYW1, REEP4

Decreased expression (113):
ASPH TENT5C NPIPA2 LIMS2 C11orf86 ADGRG1 TMEM61 AKR1C1 PKHD1L1 DUT RBM23 LOC107985101 MOB4 TRAM1L1 PLA2G6 PTGER1 CPLX1 SLC13A5 LMO1 ACADL CD226 KCNIP3 CCL5 GSTT2B FGR
TPPP3 FAM107A SPAG4 CYP2C8 KL UPK3B RRH WASL-DT GOLGA8H HCRTR1 RTF2 ZNF469 FBXW8 GAB3 CFAP70 ITGB1BP2 GID4 DVL3 ZBTB35 RPL39 TDRD7 RPH3A SCG5 FKRP EOLA2
CCNC GPR87 MTFR1L SLC25A26 CFAP91 ETFRF1 GTF3C2 ZNF121 RAB27B PIERCE2 CD160 SLC49A3 KPNA5 COLEC11 SALL2 DNAJC30 OVOL2 ZNF783 FRMPD4 ASMT LAPTM4A BNIP1 LIPT2-AS1 ANAPC2 FAM78A
CEP63 RTN4 GIPC1 SAMD8 TAF1C PAK2 HEBP1 PSPH GATC MED29 DLGAP2 PTGES3 PCDHA9 EVI2B ZNF587 ZFYVE21 TMEM150B ITLN2 HNRNPK RAB39B MOSMO C1QTNF4 MT2A PUF60 C19orf53
ATP7A DHX30 PLP2 SHMT1 AP5Z1 NOP56 SNX29 PRUNE1 SNX24 TRMT2B FAM216A RPL13A TSPO
